RUNDC3A
Homo sapiens, CM4AI KOLF21J CRISPRi Gene Perturbation Atlas, Harmonizome

Up-regulated genes (236):
ABCA10, ABCA13, ABCB7, ABLIM3, ACKR4, ACVR1C, AHI1, AICDA, AIMP2, ALG13, AMPD1, AQP7, AQP9, ARHGEF25, ASB8, ASTL, ATOH1, BCAR3, BMP4, BOLL, C10orf67, C11orf86, C1orf146, C1orf198, C2orf92,
C5orf47, CA1, CACNA1I, CARD9, CARMIL3, CATSPER3, CATSPERD, CCDC74A, CCDC87, CCP110, CDH19, CDK5, CFAP276, CHRND, CHST5, CLCA4, CLEC19A, CLEC1A, CLEC4A, CNOT2, CPA2, CPEB4, CPLX4, CSDC2, CST6,
CX3CL1, CXCR5, CYTH4, DCAF4L1, DCST1, DLK2, DNAAF1, DND1, DPH2, EBNA1BP2, EPHB2, ERFL, ERVFRD-1, ETV3L, F13B, FAM161B, FBXO4, FCRL1, FGF6, FKBP1C, FOXA2, FOXD4L5, FXYD2, FXYD3, FYB1,
FYB2, GADL1, GBP4, GC, GDPD3, GDPD4, GFUS, GFY, GIPC3, GPR19, H1-6, H2BW1, HBG2, HCK, HECTD4, HELZ2, HNRNPF, HORMAD2, ICAM5, IFT25, IL12A, ILRUN, IMP4, INHBE, INSRR,
IRX1, IRX3, ITGBL1, KCNH4, KCNJ2, KCNK15, KLB, KLK4, KLRF1, KYNU, LAMB3, LAMB4, LARS2, LBHD1, LEP, LGR6, LIPJ, LMOD3, LONRF2, LRIT3, LRRC15, LRRC3, LRRC32, LRRC61, LRRK2,
LRRN4, LRRTM1, MAPKAPK5, MBOAT4, MMP10, MPL, MRPL11, MSC, MT1M, MUC1, MUC13, MXRA5, MYCT1, MYH14, MYO18B, MYOM2, NHLH1, NICOL1, NME8, NPIPA8, NPPA, NTN3, OLFML1, OLIG1, OPRL1,
OPTC, OR51I2, OR9H1, OSTN, OVOL3, OXCT2, P2RY2, PAX6, PCARE, PCDH20, PCDHA13, PCDHA4, PFDN2, PI16, PIGZ, PLA2G5, PLAAT4, PLEKHH3, PPEF2, PRDM16, PRDX4, PROX1, PRR18, PTGER2, RAB39A,
RAMACL, RAPSN, RASAL3, RBM33, RBM44, RETN, RMND5A, RNASE1, ROPN1B, RPGRIP1, RSPH1, RSPH10B, RUNX3, RXFP1, SAMD15, SCGB2B2, SIAH1, SLC1A7, SLC22A8, SLC39A3, SLC6A18, SLITRK3, SMIM33, SOWAHC, SPMAP2,
STKLD1, TBC1D8B, TDO2, TEKT5, TEX12, TGM6, THPO, TLE7, TLR7, TMEM204, TMPRSS7, TNC, TNFRSF13C, TNR, TNRC6C, TPH1, TRIM7, TRPC5OS, TSPAN8, UBXN4, UNC13C, VENTX, VPS9D1, VTCN1, WFDC13,
WFIKKN2, WNT3A, WNT9B, ZC2HC1B, ZC3H6, ZFP36, ZFP69, ZNF804A, ZNF835, ZNG1B, ZNHIT3
